Organism: Homo sapiens
Source: Harmonizome dataset Carcinogenome Chemical Perturbation Carcinogenicity Signatures
Set type: small molecule perturbation
Association: gene-small molecule perturbation associations by differential expression of gene following small molecule perturbation
Measurement: gene expression by L1000 assay

Increased expression (1000):
FOS MYL9 COL11A1 ID2 COMP DFFA FUT1 PMAIP1 CIAO3 TLR4 TERT CCL2 TENT4A NGRN TIMP2 JCAD ZW10 RFX3 IL1B METRN EPHA3 ITIH1 GATA2 UBQLN2 STIMATE
STX4 ARID5B ZNF154 UGDH LRRK1 ALAS1 ITFG1 TRIB1 TAS2R7 LOC122526780 DAO RTN2 RAB21 EGF RAP1GAP OR1D2 LAP3 OR10J1 GPRC5D FGFR4 TNFRSF11A WASHC5 GPR21 SCAMP5 TSNAXIP1
HOXC5 H2BC17 PPP1R13B GALR3 FCHO1 ART4 SOCS2 ZNF682 BRME1 H1-3 RHCE TAS2R3 H2BC3 RFPL3 THRB AANAT SORCS3 ASCL3 ASXL3 FAABTP TBCEL ETS1 HAO1 TRIM49D2 CUZD1
MS4A2 CRYBA4 PPOX RIPPLY3 PDE6B C8G ACTL8 SNX13 OR2H1 INHBC GCGR TRIM10 HHLA1 HSD17B6 RHD FETUB ADGRL4 H2BC21 CRHBP PRAMEF10 AVEN RALA PTK2B HYI CA5B
BTG4 CAB39L INHBA PCDHB1 OR2W1 ZNF331 FSHR TMEM143 GJB4 PHKG2 CYP2C19 HABP2 TESK1 AFM GPR50 SPMAP2 SCG3 PPP1R14D AIPL1 P2RY4 GABRQ IMPG2 ANKRD44 NMBR NRDE2
ADAM21 CEACAM4 DIPK2B PELI1 HTR3B CCDC87 AJAP1 OR2C1 MMP1 RDH16 ZNF235 H2BC15 GYPE TRHR SEMA5A APOL5 SNAI1 ZNF440 RRH CTAGE1 RGSL1 SLC2A4 UBE2L6 TRPV5 GRPR
PRDM14 EFR3B CADM1 IFT54 TNFRSF17 DRP2 GID4 YIPF3 HGFAC PTPRB PCDHGB5 TACR3 MGAM2 RAB30 PRSS16 SNAPC4 FILIP1L TEX13A RHBDF1 TGFB3 NXPH3 PTPN1 AGTR2 ACVRL1 SSTR4
AIFM2 SEMA7A TAS2R8 NPHP1 PDE6H KRT12 PALM GPR176 EMX1 BTNL2 ABCA4 IL12RB1 B3GALT1 LGALS4 GLI2 ETV3 GRIN2A GRIK4 CSPP1 CACNG2 SH2D3C WRNIP1 ESM1 OR2J3 SLC7A2
NFKBIE SOX18 TRIM46 C8B GABRG3 PIK3CA THPO TCP11 DERL1 STON1 LINC02854 DNMT3A CACNA1H SLC18A1 NTNG2 CERK RAI14 ZNG1A FGF23 IFNW1 WASF3 SPIN2A PACS1 MC5R ZNF549
CAPN11 H3C7 CYTIP KREMEN2 ICAM1 KCNV2 KIF24 G6PC2 PRH1-TAS2R14 MSR1 TULP2 RDH8 ADAM11 LPA TREML2 SLC25A30 ZNF141 CHST4 CIBAR1 TAL1 UCP1 C5 NIPSNAP3B TAS2R13 FGF22
ADAM2 PDE12 PRDM11 FGFR2 CNTN5 DOT1L HTR1B LIN28A H2BC11 KCNK12 CNTNAP3B GRM5 BRSK2 MLNR PON1 ZNF550 GNAT2 SUPV3L1 NRL NPVF CHRNB4 RHAG ST8SIA2 SULF1 FAM76A
OR7C2 KHDRBS2 OR10H3 USH2A SALL2 BMP8A OTC KLF1 CORO1A DRD1 PAF1 IFNA8 ADAMTS2 TRIM13 CNPY3-GNMT CCL3L3 PSMB10 PRDM9 PCDHA9 WNT2 RBPJL VN1R1 BEAN1 NHERF2 LYZL6
PPIL6 UNC5C CACNA1E TCP10L NHERF4 EPHB1 DNAH2 H1-2 GHSR KCNMB3 MC3R PROP1 MMP9 TBX6 APOF EMILIN2 ZPBP FGF16 CHRM5 IGFBP3 PREX2 TSPO2 FAIM TRIM49B RASGRP3
GNG13 MMP17 TBXA2R CAPN9 KIF26B TMPRSS6 IL1RAPL2 IMPG1 JUN ZNF10 UTS2 H2AP ALX3 SERPING1 FFAR3 ARHGEF38 OR12D3 FAH CAMK1D ZNF407 DDX25 GRM6 COQ8B LHX3 FAT1
WNT2B CNMD AMBN IFNA5 GRM8 OR1E1 KIAA0408 ANGPTL3 GFI1B SOCS4 GLT8D2 CASS4 RAI2 CYLC1 SPICE1 CABP5 MOGAT3 PDHA2 TTPA ENTREP2 IFNA10 PCDHB8 NCR2 SOX2 KCNE2
KCNH6 FEZF2 CDH11 NECAB2 TRHDE ZNF362 TAS2R16 PTGIS SP4 FRMD1 GJA5 ADAMTS20 LMAN1L MYCT1 GFRA4 RFNG DPYSL3 TSKS PMFBP1 PPM1E MICAL3 BMP15 PGM5 BMP4 CD38
CD200 SIGLEC6 TEX12 NOX3 MMP27 TEK GJA9 MACO1 ZIC3 RFPL1 TAAR2 IKZF3 TDRKH OR2F1 CCR9 GRIK3 DNASE1 ADH1A ZNF613 TEF TAS2R1 LATS1 MCHR1 CDKL5 OR1G1
GLRA3 IFNA7 GSC2 ZNF155 SMIM40 UNC13A UBQLN3 ISYNA1 SLC9A2 GOLGA6B SLC5A2 SHC2 POU6F2 CD200R1 CLDN14 PRDM5 SLC6A5 FAM135A NRXN3 CRB1 CPLANE2 NOTCH4 CYLC2 TRPC4 KCNN3
CNNM2 HBQ1 PROZ H2AC7 HYOU1 OR3A1 GNRHR CYP3A7-CYP3A51P CRYGA PRAMEF13 H2BC9 LRCH1 PARM1 KCNA1 NHLH1 KRTAP5-3 ZNF350 OPN1MW3 GYS2 ZNF214 GAGE1 ACKR5 TSPAN2 NEUROG2 A4GNT
GCM2 ANKRD55 SAGE1 EFNB3 HRH4 SLC18A2 HPX CCL15 SPTA1 OR2B2 PAX4 JPH3 DOP1B NSUN7 OR2B6 NR1I3 CLIC2 RHBDL1 CLEC4M CFAP43 THBS3 ANO2 SYNGR4 SLC8A1 CCNP
ITGA4 GHRHR LRIT1 WNT6 GPLD1 OR2J2 EMCN APOE TRPV2 EPHA7 RXFP3 RASL10A PARK7 DCSTAMP FCN2 OR2F2 BMP8B GPR85 MYF5 CYSLTR2 RHEX AGBL3 ERN1 GPR75 LUZP4
SLC28A3 RFX4 ADAMTS6 ROBO3 NEU3 HCN4 SEMA3E ST8SIA3 PACC1 DNAAF3 IL5RA LRTM1 KLRC4 KATNIP ASCL2 TAAR5 DRD3 ZNF215 COL9A1 SSTR2 GUCY2F ZNF81 PKDREJ GHRH FTCD
ZNF257 TMEM74B ZNF471 IL25 PTK7 DKK3 IL3 LOC102724652 HTR1E KRT32 KCNA10 ZFTA CLIP3 AP4E1 FOXH1 LOC102725023 PDE6G CHN1 BMP10 DRD2 TRPC7 PRKCE GC KCTD15 IL22
KRT83 KLHL1 ZFPM2 KRTAP9-9 HLA-DRA SPATA6L AP3B2 ADAMTS13 DNAJA4 SPATA31A3 STON1-GTF2A1L NCR1 PHAF1 OMD FGF5 KCNH2 SLC66A3 C5AR2 CELSR1 ENPEP H2BC4 EFNA2 PDE6C PTGIR PYHIN1
ZNF345 PCDHGA9 MMP24 KCNB2 UGT1A8 NR5A1 EMC10 TAS2R9 RMDN3 SLC7A4 GPR27 NTF3 FSCN2 PLA2G2E PCDHGA11 ADGB TNR ADAM30 OR2S2 TMEM8B ARL4C RUSC2 TRAPPC6A XCR1 ADCY2
H4C7 SLC2A11 MGAT4C CXXC4 GADD45A IFNA16 NRP2 CST8 ZNF674 GUCA1ANB-GUCA1A PRKACG YBX2 TBX1 SPO11 KCND2 TEP1 CSDC2 GJA3 CSRNP3 CCDC177 SLC15A3 TLL1 GK2 ZNF391 VENTX
HOXB1 PITPNM3 SLC34A1 IL4 SRY NR6A1 SLC22A13 CACNA1F IFNA2 CFAP68 KDM8 MAPK12 SLC6A13 OMP ERBB4 FBXO24 B3GALT5 TP73 PDE8B TNP2 KALRN FSCN3 RNF17 COL8A2 GREM1
F9 ZNF749 LMX1B HTR4 MTMR7 IFNA1 SRD5A2 POU1F1 CSPG4 STMN3 MASP1 NPBWR2 SPAM1 GRIN2B TIGD6 SARM1 DNAI4 TMC7 MTRF1L MEGF6 TMEM35A ONECUT1 SYN3 SEMA3D JHY
NANOS1 WDR46 ELOA2 BRDT SPATA17 ANO1 GPR6 MEF2B STARD5 NALF1 SCRT1 ABL2 ASIC1 SLC27A6 OR1A2 DOC2B RGS18 PCDHGC3 PLA2G2F HOXD12 GHR EDN1 ADAM29 EYA3 ACTN3
CLDN17 KIR2DS4 LOC105379278 TPSD1 PCDHGA1 RUNX1T1 DUSP21 ADAMTS12 NEUROD1 KIR3DL1 GRID2 APOBR KIT DRC11 FOXD3 HTR1A SLITRK2 MTNR1A TLX2 GRAPL USP29 TMOD2 ZNF586 S1PR5 CEP41
ZNF80 OVGP1 PCDHA6 LOC122539214 TDO2 PRKG1 GYPB ZIC4 ZNF157 SSTR1 MEPE HTR1D GPR132 FBP1 LALBA CCDC33 LGALS9C CPLX3 SEMG1 CACNA1G SGPP2 PAX7 TSSK2 CRHR2 DGKI
LOC124906280 OR7E24 ANKH ABCC10 PLCL1 LOC107987479 PTGS2 ZNF821 NHLRC1 MAN2C1 ZNF507 OR1D4 PPARGC1B TEDC2 SDC3 AFAP1 IFT38 ADCYAP1 FCGR3B ASB4 ZNF701 PTTG2 COL19A1 DIAPH3 PSG11
RAVER2 SLC14A2 PBOV1 GNB3 PTPN4 GNAT1 MYH15 HID1 TDRD1 BPY2B RAD21L1 GNA14 LHCGR TTC22 SOX1 LDHAL6B ACTL6B KMT2D ANKRD34C CDH12 COL6A2 CYSLTR1 COL6A1 TSBP1 CCDC144A
ARR3 PCDHA2 TRPC6 GPR32 TSSK1B MAGIX NT5E MTMR10 KANSL1L OLFML1 PPEF2 GNGT1 HCRTR1 STAB2 BTC FGF18 RLBP1 OR12D2 FRMPD4 NTN1 TCEANC2 PLG KIF17 NDST3 DPP4
ATP8B3 GABRA4 BRWD1 ZNF254 RASA4B SCN3A MBTD1 TBX5 COLEC10 GRK4 MTNR1B SYCP1 CDK3 MMP2 ARHGAP28 ADAM20 CBFA2T3 CD72 LBX1 CDY1 STAP1 DCAF1 CALCRL PRRG3 TRPC5
KCNK10 INSRR DCHS1 F13B NEUROD4 COL10A1 PCDH17 OR1A1 BMP6 GPR12 EFCC1 UNC5B SLC6A16 IQSEC2 EPS15L1 ZFAND3 DPYS SIX3 MAPK8 TRPC3 ALX4 ADCY10 CYP26A1 CHD6 TLR7
SCNN1D ADRA1A ACTL7B RFPL2 SYNPO TEX28 B3GALT4 KRTAP1-3 ZC4H2 APCS SPACA1 SLC68A1 RASAL1 CASP10 OR7C1 GPR3 DCC ZNF324B PAX8 CRIPTO3 LGALS13 CBLN1 KCNIP1 FGF20 BUB1B
PDE1B HOXA3 ANGPT2 ELL3 HNF4G LAMB4 TIE1 NTN3 GCNT4 GTPBP10 ATXN3L ARSA IL12B ARMCX4 MYBPH MYBL1 CWH43 CD40 HEPH WHR1 OR3A3 ZNF778 MYO1D IFNA21 PSMC5
MOCS1 LRRC3 CXCL2 H2AC11 CCDC181 CDX4 RCVRN GDF9 ZNF135 CETN1 CALCR MS4A5 PRSS23 ADAM18 SLC6A12 AKAP5 BGN LOXL2 SPON2 KIF13A GLRA1 KRT35 NPC1L1 SLC10A1 H1-5
ACR ACP3 IL17F KCNJ5 CALHM2 MED25 CELA2B GNRH2 KPNA5 ACSM3 SERPIND1 CCDC15 GATA1 PDGFRA HECW1 CCDC86 CRX SH2B3 OR10H2 ATG10 CAMKV KRT37 CCR2 NTRK1 SLC9A3

Decreased expression (865):
FABP5, DDIT4, TIMM9, CDK7, UQCR10, LBR, MSMO1, ABCF3, CCNB2, BLCAP, FASTKD5, KRT14, LDHD, TOP2A, GDF15, EZH2, KIF14, PCNA, C2CD5, CD81, DCK, TXLNA, CDC20, ANXA2, KHDC4,
UQCC1, CDK1, CCNA2, NLRP2B, OXSM, PCBD1, SESN1, CASC3, HOXA5, MYC, NPR2, PPIC, B4GAT1, MAPKAPK3, TEFM, SACM1L, SEMA4D, ITGAE, TSKU, NFKBIA, DNM1L, CEBPA, ADRB2, INSIG1, RPP38,
ARID4B, PSME1, TRPC4AP, KIF20A, CST3, MKRN2, SLC25A46, YTHDF2, SUV39H1, ANXA7, CGRRF1, MIS12, MNAT1, LDHB, COG2, ADO, LYSET, ADI1, AAR2, MAP3K4, C1QBP, POLE2, ADH5, LYPLA1, SDHB,
YME1L1, MT2A, GTPBP8, UBE2C, ZBTB35, OXA1L, TBP, MTHFD2, PUM2, IARS2, HMG20B, UBP1, CSTF3, G3BP1, TSNAX, RMI1, GOLPH3L, NIPSNAP2, INPP1, TSPAN6, EAPP, SLC41A3, GALE, TOP2B, PLK1,
PSMG1, SDR39U1, ZNHIT3, PPP1R8, BCL7B, ZDHHC6, WDR43, ZNF189, UQCRFS1, NPC2, SPPL2A, SKIC8, DLGAP5, CMTM6, ASDURF, CAPZA2, HDAC2, NNT, TSPAN14, RPL36, VPS26A, NEDD8, APPL1, TFB2M, MED28,
LOC112694756, RNPS1, KANSL1, NUP43, IDI1, CD58, GLOD4, B2M, KEAP1, BHLHE40, CRTAP, CTR9, NDUFB1, SKIC2, SNRPG, RNF220, NIT2, PPP1CA, ZNF672, PRUNE1, HOXA10, RPL36AL, GOLT1B, BLVRA, TXNDC9,
COX5A, KRT10, NUP133, RNMT, PTER, GGNBP2, FBXO34, RFK, IDH3A, XPO1, SKP1, SLC25A11, RPA3, MYO5C, PTCD3, SNX24, DNAJB1, LPGAT1, COX6B1, HAUS4, PRPF4, CLTC, SLIRP, CHPT1, AFG3L2,
INTS3, RAI1, PRKAG1, SHOC2, COX7A2, PSMA3, TRIAP1, MDH1, ANKRD17, ARFIP2, ARPC5, FKBP3, RBM14-RBM4, MGST2, KAT7, TMEM267, GOLPH3, MED21, UBE2E1, CDC123, SRPRB, PARP4, CAPN7, ATP5MC1, PRPS2,
TDRD7, GTF2E2, PARP2, RBKS, CD164, TM9SF1, ATP1B1, TMEM168, NUP54, ALDH9A1, PSMB8, CDC25B, ANP32E, PSMG2, PTGES, MTPAP, TMEM11, PSMA4, LSM2, GTF2A2, VPS4B, CDPF1, ACTR10, MKKS, SLC19A2,
TMCO1, YARS2, MRPS16, TACC3, USP8, DENR, ODAM, PJA2, CLPX, DCTN3, YTHDF3, NDUFA1, DCLRE1C, RAB5IF, UBA3, PRMT5, CDC23, MRPS30, NSMAF, TSC22D4, GMFB, PALS1, ARL6IP5, NCOA4, ASF1B,
COMMD3-BMI1, ATP5MJ, NDUFB3, SLC35D2, MAT2A, CRYZ, GIPC1, F8A2, MRPS35, SIAH2, ZNF146, ATP5PF, RPRD2, ECI2, CDCA4, RPL39L, METTL18, PPA2, STUB1, CDCA3, APOO, SRSF9, SPAG7, TRIM16, HSD17B7,
METTL17, BZW1, NIPSNAP1, PPP2R2A, MRPS2, CETN3, PPP2R3C, SAR1B, SIX1, UQCRH, PRKCD, SNRPB, ELOVL6, SNX5, HSD17B11, EIF6, ERH, CDKN3, POLR2G, PFN1, GNPDA1, MRFAP1L1, CLTA, NFIL3, MAP2K4,
SUPT16H, SLC25A36, CREG1, ALG6, VDAC1, INTS13, GYS1, SLC22A5, AMDHD2, NECAB3, WTAP, TRIM6-TRIM34, TMEM187, KANSL2, TARBP1, CDC42SE1, RBBP4, MRPL17, TSPAN3, TRMT5, VAPA, PHB1, ARPP19, ATP5F1C, MRPL58,
REEP5, GIN1, BOLA1, MOAP1, DDB2, ADIPOR2, ARL6IP1, BCL10, HOMER1, ACP6, PIR, ETNK1, RPL21, EMID1, TFB1M, PRNP, GTF2E1, PITRM1, WDR83OS, RPP30, SNRPE, TDP1, HMGCS1, MRPS27, TMEM165,
GCSH, MARCHF7, SCYL3, DIABLO, CHEK2, PDCD6IP, SEC61A1, SCAND1, DPM3, GET3, THTPA, GMPPA, EMC6, NRN1, COMMD8, PLIN3, ACTR6, H2AC25, RRAGA, COPB1, MICU2, CRYL1, RACGAP1, UFM1, CDK4,
LSM3, OXSR1, SASH3, JTB, SSNA1, TINF2, HSDL2, TLE1, GEMIN2, RPS27A, SMG8, MPZL1, SMC4, JPT1, ECD, SUCLA2, SDHAF3, EPRS1, WDR82, CHTOP, MRPL34, CDKN1B, RPS27L, UQCRC1, BATF3,
ZNF443, AKR1B1, SUB1, GLB1, NHERF1, SACS, TPX2, IARS1, ARMCX6, TSEN2, CENPA, ITGB3BP, HAX1, CBR3, FZD7, SNAPC1, MID1IP1, SAV1, NXT1, SRP9, VRK1, SLC25A2, RTRAF, PDHB, CRIPT,
ASF1A, COA3, HSD17B12, IFT52, SNUPN, TMEM106C, MAK16, RPL32, PCMT1, PSRC1, IMPA1, AKAP10, YTHDC1, PRDX5, DCPH1, ERAL1, RPS3A, ADNP, JARID2, UBC, NEK7, RPS15A, SEC23A, PHGDH, BST2,
DEPDC1, EIF1B, ZDHHC18, ANKRD10, COX7B, CNIH1, SNX17, KIN, HNRNPH2, SPTLC1, PCDHB16, SATB1, NCOA6, ATP5MC3, ZBTB11, NDUFA3, SS18L2, ECHS1, DYNLRB1, ACSL3, WDR37, AK4, NUCKS1, PIGF, GMPR2,
OLA1, SDHC, AP5M1, HLA-DRB4, FNTA, RAN, GSTP1, SELENOF, THAP12, CSE1L, ASXL1, CCT4, SCAF8, COMMD3, ACOT2, RALGAPB, TTC19, ALDH3A1, CMPK1, TERF2IP, IMPA2, BDH1, RPS27, HSPA14, PHYH,
MRPS7, PGM1, COQ2, EFHD2, RPL41, GGH, TASP1, ZNF106, SNX6, CHCHD2, YY1AP1, NPY, THYN1, RLIG1, ADGRE5, WFDC2, TIPARP, SMARCD3, MRPS33, ACSF2, TRIM32, SLC38A6, PRKAR1A, HNRNPDL, RHOA,
RPL23A, MGST3, RAP1GDS1, NDUFB11, RDH11, TSPYL1, MRPL33, DSN1, FUCA1, BUB3, SNX2, CRNKL1, BTN3A2, MUL1, ATP6V0E2, RPS10, WDR12, SGPL1, SMAD5, TMEM50A, PM20D1, SDHAF1, SELL, TRAPPC3, TRIM28,
CAPNS1, POTEF, NRBF2, YJU2B, ARGLU1, RBM23, GPBP1L1, SPG21, USP1, PRPF18, NMI, SETD5, IBTK, IP6K2, PRPF39, SCML1, SRP54, CKAP5, DEK, POLR2F, SREBF1, PPP4R1, PIGH, RPS18, SRSF3,
SEH1L, TMOD3, TYK2, GSTA4, SYPL1, WASHC4, FAM111A, FASTKD3, DHRS7B, MPHOSPH10, ANAPC5, CKAP2, STAMBP, TRIP10, TIPRL, TTK, ASAH1, SERPINB6, LAMA2, NR1D2, RNF34, GTF2H5, ARHGAP12, PDCD10, VEZF1,
PEX11B, GLTP, PBK, TMSB4X, MAPK6, EEF1A1, STMN1, ABHD10, MED7, PIK3R1, RPRD1A, TNFRSF10B, BCL11B, USP33, MINDY1, CCNG1, TOR1AIP2, LGALS3BP, KIAA0232, RBM39, ABITRAM, SDF2, ARF5, EXOSC8, BRD3,
POLR2M, TMED2, RXYLT1, TMEM185B, TNFRSF1A, DERA, ATMIN, RPLP1, RPL30, HEXIM1, PHF11, CHMP4B, S100B, E2F6, KRT17, CSK, PDHA1, RABIF, NOTCH2NLB, HMMR, PEBP1, POP5, RBM42, IST1, TCEAL1,
HINT1, ST6GALNAC2, SREK1, S100A3, TBC1D3G, SECISBP2L, SLC25A13, IDH1, NCK1, HADHB, PYROXD1, RPN1, PPIA, PRG2, C1GALT1C1, ECHDC1, AUH, PDSS1, SETD1B, PAXIP1, BIRC5, LAGE3, HOXC6, AKR7A2, IQGAP2,
CCNC, POLE3, RNF4, RAB11FIP5, CHIC2, DBF4, AKIRIN1, CKS2, RAB5A, AZIN2, PRDX1, AKR1B10, IFIT5, RPL27A, TECR, RPS13, DDX39A, UBB, CHMP7, TMEM33, ETV1, PCYOX1L, MAP1S, COASY, PPP2CA,
MAGED1, GNPAT, COPZ1, UBE2NL, IFITM2, EBF2, DARS1, POLA2, SDAD1, SLC25A44, ERBB2, RPS4X, TFAM, SERP1, WAC, LACTB2, CANT1, SSR1, BMS1, SPDL1, MCM3, LANCL1, NCBP3, IPO7, CTDSP1,
DOLK, TEX264, RPH3AL, CAMLG, SERF1A, FKBP14, GPN1, HSPA4L, PANK2, MMP24-AS1-EDEM2, NAP1L4, TMX1, SLC31A1, GNL3, TMEM38B, ASH2L, LYRM2, CD151, TCERG1, MORF4L2, PARL, FASTKD1, HOXA1, RETREG3, PDCD5,
CTDNEP1, CEP76, ECSIT, RBBP7, EIF4EBP1, UQCRC2, TMEM147, LIPT1, ARMCX5, GSTK1, PUM1, SF3B5, S100A11, ZWILCH, BMAL1, ZC3H4, SNRPB2, POLR2L, TIMM17A, MSL2, AURKA, SRSF7, COX8A, RPL9, LAMC1,
BNIP3, GCNT1, PLEKHB1, NIP7, NELFB, DNAAF2, RNPEP, CMC2, TOB2, MYL12B, PPP1CB, PSMD8, ANKZF1, GRSF1, TOR1AIP1, ACIN1, SAC3D1, PEF1, YWHAB, DGUOK, MOB4, MOCS2, BMAL2, KMT5B, NCBP2,
GAA, BMPR1A, CHL1, TGFBR2, GGCT, MRPL3, OXLD1, VPS35, GNAI1, TM2D3, FDFT1, BNIP2, SUOX, MT1X, NFS1, MPV17L-BMERB1, HEATR1, NEK2, POLR2B, EIF4EBP3, SELENOT, CCDC59, PLAC8, RPL27, MCM9,
NRIP1, USF2, PROS1, JADE1, BET1, SEC23IP, COPS4, EXOC1, RCAN2, ZNF410, RSAD1, HACD2, OXCT1, RPS6KA1, UPF2, ZZZ3, BUD23, GDI2, PMP2, ARHGEF3, VBP1, STK26, ZNF185, ETFB, HSPE1,
S100A2, MLEC, ZMYND11, RETSAT, MRPL23, RWDD1, PRKCZ, MIA, ARHGAP9, RPLP0, BARD1, RCHY1, TEX10, HADH, SF1

Gene list: CRCGN017_MCF10A.WT.HP_24H:E04
3-chloro-4-(dichloromethyl)-5-hydroxy-2(5h)-furanone 103.49 um perturbation at 24 h in MCF10A.WT.HP (Carcinogenome)
